CB-62-TB77_10uM
Homo sapiens, Harmonizome dataset NIBR DRUG-seq U2OS MoA Box Gene Expression Profiles

Dose=10uM, Methyl mycophenolate, Inosine 5'-Monophosphate Dehydrogenase Type I (IMPDH I) Inhibitors;Inosine 5'-Monophosphate Dehydrogenase Type II (IMPDH II) Inhibitors targeting IMPDH1, IMPDH2 (Novartis, 6478685)

Link: https://pubchem.ncbi.nlm.nih.gov/compound/6478685
Set type: drug perturbation
Association: gene-drug perturbation associations by differential expression of gene following drug perturbation
Measurement: gene expression by RNA-seq

Increased expression (132):
- MYL12A (myosin light chain 12A)
- MDK (midkine)
- LCE1B (late cornified envelope 1B)
- RAD51C (RAD51 paralog C)
- SUGCT (succinyl-CoA:glutarate-CoA transferase)
- RNASE7 (ribonuclease A family member 7)
- NECTIN4 (nectin cell adhesion molecule 4)
- CDPF1 (cysteine rich DPF motif domain containing 1)
- IMPDH2 (inosine monophosphate dehydrogenase 2)
- KRTAP2-3 (keratin associated protein 2-3)
- LCE1C (late cornified envelope 1C)
- MIMS2 (mitochondrial inner membrane structural 2)
- PCLO (piccolo presynaptic cytomatrix protein)
- SYTL3 (synaptotagmin like 3)
- LCE1E (late cornified envelope 1E)
- RPS27L (ribosomal protein S27 like)
- GDF15 (growth differentiation factor 15)
- ORAI3 (ORAI calcium release-activated calcium modulator 3)
- S100A6 (S100 calcium binding protein A6)
- SULF2 (sulfatase 2)
- GAST (gastrin)
- VSTM1 (V-set and transmembrane domain containing 1)
- TP53I3 (tumor protein p53 inducible protein 3)
- CMBL (carboxymethylenebutenolidase homolog)
- KRT17 (keratin 17)
- PHLDA2 (pleckstrin homology like domain family A member 2)
- C19orf33 (chromosome 19 open reading frame 33)
- SLC25A4 (solute carrier family 25 member 4)
- LGALS7B (galectin 7B)
- FTL (ferritin light chain)
- SUN3 (Sad1 and UNC84 domain containing 3)
- AVPI1 (arginine vasopressin induced 1)
- RPS2 (ribosomal protein S2)
- CYFIP2 (cytoplasmic FMR1 interacting protein 2)
- MCEMP1 (mast cell expressed membrane protein 1)
- ALOX5 (arachidonate 5-lipoxygenase)
- PADI4 (peptidyl arginine deiminase 4)
- LARP6 (La ribonucleoprotein 6, translational regulator)
- IL18 (interleukin 18)
- CCDC85B (coiled-coil domain containing 85B)
- MT1E (metallothionein 1E)
- TNFRSF10B (TNF receptor superfamily member 10b)
- NPPB (natriuretic peptide B)
- TMSB10 (thymosin beta 10)
- TIMP1 (TIMP metallopeptidase inhibitor 1)
- GLS2 (glutaminase 2)
- CCN2 (cellular communication network factor 2)
- PNKD (PNKD metallo-beta-lactamase domain containing)
- PARD6G (par-6 family cell polarity regulator gamma)
- PTP4A3 (protein tyrosine phosphatase 4A3)
- FXYD2 (FXYD domain containing ion transport regulator 2)
- RPL39L (ribosomal protein L39 like)
- SLAMF9 (SLAM family member 9)
- BEX2 (brain expressed X-linked 2)
- GRHL3 (grainyhead like transcription factor 3)
- BTG2 (BTG anti-proliferation factor 2)
- RPL19 (ribosomal protein L19)
- BBC3 (BCL2 binding component 3)
- FRMD6 (FERM domain containing 6)
- PFDN5 (prefoldin subunit 5)
- GGTLC2 (gamma-glutamyltransferase light chain 2)
- YBX3 (Y-box binding protein 3)
- HCFC1R1 (host cell factor C1 regulator 1)
- TSTD1 (thiosulfate sulfurtransferase like domain containing 1)
- MT2A (metallothionein 2A)
- APOBEC3B (apolipoprotein B mRNA editing enzyme catalytic subunit 3B)
- C5orf46 (chromosome 5 open reading frame 46)
- SQSTM1 (sequestosome 1)
- RPL11 (ribosomal protein L11)
- APLP1 (amyloid beta precursor like protein 1)
- TCEAL7 (transcription elongation factor A like 7)
- CTF1 (cardiotrophin 1)
- SDC4 (syndecan 4)
- OST4 (oligosaccharyltransferase complex subunit 4, non-catalytic)
- COX7C (cytochrome c oxidase subunit 7C)
- INPP5D (inositol polyphosphate-5-phosphatase D)
- SF3B6 (splicing factor 3b subunit 6)
- PSTPIP2 (proline-serine-threonine phosphatase interacting protein 2)
- PPDPF (pancreatic progenitor cell differentiation and proliferation factor)
- AEN (apoptosis enhancing nuclease)
- HSD17B8 (hydroxysteroid 17-beta dehydrogenase 8)
- RUNX2 (RUNX family transcription factor 2)
- KANK3 (KN motif and ankyrin repeat domains 3)
- GPNMB (glycoprotein nmb)
- S100A2 (S100 calcium binding protein A2)
- DUSP14 (dual specificity phosphatase 14)
- S100A10 (S100 calcium binding protein A10)
- ATF7IP2 (activating transcription factor 7 interacting protein 2)
- CCL3L1 (C-C motif chemokine ligand 3 like 1)
- MAGED2 (MAGE family member D2)
- FDXR (ferredoxin reductase)
- MYL6 (myosin light chain 6)
- BAX (BCL2 associated X, apoptosis regulator)
- CCL26 (C-C motif chemokine ligand 26)
- EI24 (EI24 autophagy associated transmembrane protein)
- SPANXA2 (SPANX family member A2)
- RPL37 (ribosomal protein L37)
- CRYBG2 (crystallin beta-gamma domain containing 2)
- RPP25L (ribonuclease P/MRP subunit p25 like)
- FOLR2 (folate receptor beta)
- NNMT (nicotinamide N-methyltransferase)
- SMPD1 (sphingomyelin phosphodiesterase 1)
- BLVRB (biliverdin reductase B)
- KISS1 (KiSS-1 metastasis suppressor)
- CYGB (cytoglobin)
- GLRX (glutaredoxin)
- FMC1-LUC7L2 (FMC1-LUC7L2 readthrough)
- MDM2 (MDM2 proto-oncogene)
- GSG1 (germ cell associated 1)
- SLC52A1 (solute carrier family 52 member 1)
- PMEPA1 (prostate transmembrane protein, androgen induced 1)
- TMEM107 (transmembrane protein 107)
- C1orf50 (chromosome 1 open reading frame 50)
- PHLDA3 (pleckstrin homology like domain family A member 3)
- FAM120C (family with sequence similarity 120 member C)
- ATP6V0B (ATPase H+ transporting V0 subunit b)
- NPL (N-acetylneuraminate pyruvate lyase)
- RNF227 (ring finger protein 227)
- MAFA (MAF bZIP transcription factor A)
- IFI27L2 (interferon alpha inducible protein 27 like 2)
- CCL4 (C-C motif chemokine ligand 4)
- SPANXA1 (sperm protein associated with the nucleus, X-linked, family member A1)
- ISCU (iron-sulfur cluster assembly enzyme)
- MIEN1 (migration and invasion enhancer 1)
- INSL4 (insulin like 4)
- SEC14L2 (SEC14 like lipid binding 2)
- NCF2 (neutrophil cytosolic factor 2)
- EPC1 (enhancer of polycomb 1)
- LAGE3 (L antigen family member 3)
- LRRC8A (leucine rich repeat containing 8 VRAC subunit A)
- CGB3 (chorionic gonadotropin subunit beta 3)
- ANAPC16 (anaphase promoting complex subunit 16)

Decreased expression (143):
TUBB, RPL22L1, BOP1, HSPA1A, DHRS2, SCD, DTYMK, EDF1, DNAJA1, TUBA1C, HDGF, HSP90AB1, DNAJC5, TCF25, MAGED1, MCM3, CCT7, MCM6, EIF3C, MCM5, TACC3, TUBB4B, EEF1A2, ECI1, TUBA1B,
SRSF3, XRCC6, CCT3, KPNB1, EIF4A3, ARFRP1, TRIP10, PSMD7, DDIT4, RBM14-RBM4, KIF2C, XPO1, SLC12A7, AFG3L2, HNRNPD, EPHB3, ASPHD2, NAGLU, HADH, SRSF2, FASN, EIF5, BRD9, CIRBP, DNPEP,
WDR46, KRT18, POLR3K, TFDP1, DDX56, CCT5, ANKRD11, ESPL1, EIF6, CDCA8, RTCB, NPM1, PPP4C, CDC20, PIF1, DNAJC11, LRR1, C16orf95, RBM10, PWWP3A, TMSB4X, SLC7A11, CMSS1, SRSF5, DNAJC8,
SERPINH1, NXT1, KLHDC4, HNRNPAB, FANCA, COMT, CHAF1A, RRM2, ANP32B, PRPF19, RRP1B, MAP7D1, TBCD, GATAD2B, AHSA1, GAS6, MRPL12, UBE2C, EFHD2, HSP90AA1, HNRNPC, SKA2, E4F1, MCM7, PGAM4,
TPM1, KRT75, CLPTM1L, CDCA5, CHERP, NPR2, HNRNPA2B1, SERBP1, TMEM250, SCMH1, METTL26, NOLC1, NUP62, HNRNPK, CAPN15, NUDC, ID1, POLR2J, PDXK, FBXO9, GNB1L, SNRPB, SDF2L1, SMG9, GAR1,
UBOX5, HSPD1, NOL12, CHD4, GNB1, WDR24, ILF2, AURKB, RANBP1, XRCC5, EWSR1, PRPF8, TUBA1A, SNRPA, SMARCA4, HSPA8, TANK, LMNB1
